Gene set: BRD-U60236422_WH-4-025_BT20_24_h_0.04_um
Species: Homo sapiens
Database: Harmonizome dataset LINCS L1000 CMAP Signatures of Differentially Expressed Genes for Small Molecules
Set type: small molecule perturbation
Association: gene-small molecule associations by differential expression of gene following small molecule perturbation
Measurement: gene expression by L1000 assay

Increased expression (21):
1060P11.3, AKR1C1, AKR1C2, ATP1A1, ATP2B1, C6orf62, CCL20, CLGN, CXCL14, EZR, HSP90B1, IER3, KCTD12, MALL, PDIA5, PTGES, RBM47, SLC5A3, XPOT, ZBTB18, ZDHHC6

Decreased expression (66):
- CNN1 (calponin 1)
- NID2 (nidogen 2)
- GATM (glycine amidinotransferase)
- DSP (desmoplakin)
- NID1 (nidogen 1)
- RGS13 (regulator of G protein signaling 13)
- FAS (Fas cell surface death receptor)
- GBP1 (guanylate binding protein 1)
- CD200 (CD200 molecule)
- COL4A1 (collagen type IV alpha 1 chain)
- ACTA2 (actin alpha 2, smooth muscle)
- CSRP2 (cysteine and glycine rich protein 2)
- TAGLN (transgelin)
- KRT23 (keratin 23)
- INSIG1 (insulin induced gene 1)
- KRT15 (keratin 15)
- CEP15 (centrosomal protein 15)
- TM4SF1 (transmembrane 4 L six family member 1)
- MARCKSL1 (MARCKS like 1)
- PTN (pleiotrophin)
- PDLIM5 (PDZ and LIM domain 5)
- F2R (coagulation factor II thrombin receptor)
- TMSB15A (thymosin beta 15A)
- CCN2 (cellular communication network factor 2)
- SERPINB2 (serpin family B member 2)
- SCGB2A2 (secretoglobin family 2A member 2)
- DMD (dystrophin)
- SOX10 (SRY-box transcription factor 10)
- KRT5 (keratin 5)
- ID4 (inhibitor of DNA binding 4)
- KRT6B (keratin 6B)
- SNAP25 (synaptosome associated protein 25)
- EFHD1 (EF-hand domain family member D1)
- SFN (stratifin)
- ACTG2 (actin gamma 2, smooth muscle)
- MAOB (monoamine oxidase B)
- PXDN (peroxidasin)
- CD24 (CD24 molecule)
- PTPRN2 (protein tyrosine phosphatase receptor type N2)
- MYOF (myoferlin)
- CX3CR1 (C-X3-C motif chemokine receptor 1)
- HMGA2 (high mobility group AT-hook 2)
- PIP (prolactin induced protein)
- MYL9 (myosin light chain 9)
- CSRP1 (cysteine and glycine rich protein 1)
- KRT14 (keratin 14)
- GABRP (gamma-aminobutyric acid type A receptor subunit pi)
- THBS1 (thrombospondin 1)
- DDAH1 (dimethylarginine dimethylaminohydrolase 1)
- EMP1 (epithelial membrane protein 1)
- PLS3 (plastin 3)
- CCN1 (cellular communication network factor 1)
- COL14A1 (collagen type XIV alpha 1 chain)
- SOX4 (SRY-box transcription factor 4)
- PDLIM1 (PDZ and LIM domain 1)
- TPM1 (tropomyosin 1)
- NT5DC2 (5'-nucleotidase domain containing 2)
- PDGFC (platelet derived growth factor C)
- COL4A2 (collagen type IV alpha 2 chain)
- MT1E (metallothionein 1E)
- HSPA1A (heat shock protein family A (Hsp70) member 1A)
- FERMT2 (FERM domain containing kindlin 2)
- NTRK2 (neurotrophic receptor tyrosine kinase 2)
- TUBB6 (tubulin beta 6 class V)
- CADM1 (cell adhesion molecule 1)
- KRT17 (keratin 17)
